Set: LJP009 HA1E 24H-CGP-60474-0.12
Species: Homo sapiens
Database: Enrichr library LINCS L1000 Chem Pert
Set type: genes differentially expressed after treatment with a drug or compound
Resource: https://clue.io/

Up-regulated or higher (84):
SCGB1A1 ANOS1 CFI SPARCL1 XAF1 RHOBTB3 HCAR3 FOLR1 PRKAR2B COL14A1 LYZ TMT1A TUSC3 BACE2 IL1R1 IFI30 SLIT2 SERPING1 EGFL6 RTN1 AEBP1 HIP1 PTGS1 TTC3 PDK4
TMEM164 TSPAN7 NR4A2 SRPX LAMP3 STEAP1 ADIPOQ ITGBL1 ADGRF5 GALNT12 SELENOP RBP4 GPX3 FKBP14 PLIN1 DNPH1 PRR7 GUSBP3 KRT19 SORD METRN COL6A3 MAOA SATB2 DHCR24
FMO2 SEL1L3 ATP2B1 EIF4G3 EMP1 CPM SMA4 ADH1B SCARB2 CXADR EGR1 ENO2 SFRP4 CTSO SLC39A8 NOTCH3 FLRT2 CFD IGFBP2 TYROBP IL13RA2 PTGDS SHTN1 STC1 ALDH5A1
PLS3 VAMP8 NTS CRTAP ADAMTS1 IFITM1 CD9 H1-2 CST3

Down-regulated or lower (80):
- BCL2A1 (BCL2 related protein A1)
- BIN1 (bridging integrator 1)
- BNIP3 (BCL2 interacting protein 3)
- CAPN6 (calpain 6)
- CCNA2 (cyclin A2)
- CCNB2 (cyclin B2)
- CD24 (CD24 molecule)
- CDC20 (cell division cycle 20)
- CDC42EP3 (CDC42 effector protein 3)
- CEACAM1 (CEA cell adhesion molecule 1)
- CEACAM5 (CEA cell adhesion molecule 5)
- CENPF (centromere protein F)
- CLTA (clathrin light chain A)
- CRISP3 (cysteine rich secretory protein 3)
- DLK1 (delta like non-canonical Notch ligand 1)
- DNAJB1 (DnaJ heat shock protein family (Hsp40) member B1)
- ELF5 (E74 like ETS transcription factor 5)
- F5 (coagulation factor V)
- FHL2 (four and a half LIM domains 2)
- FZD7 (frizzled class receptor 7)
- GABRP (gamma-aminobutyric acid type A receptor subunit pi)
- GINS1 (GINS complex subunit 1)
- GINS2 (GINS complex subunit 2)
- GRHPR (glyoxylate and hydroxypyruvate reductase)
- HEATR1 (HEAT repeat containing 1)
- HOXA10 (homeobox A10)
- HOXB7 (homeobox B7)
- HSPA6 (heat shock protein family A (Hsp70) member 6)
- IDH3B (isocitrate dehydrogenase (NAD(+)) 3 non-catalytic subunit beta)
- IDI1 (isopentenyl-diphosphate delta isomerase 1)
- IER5 (immediate early response 5)
- IVNS1ABP (influenza virus NS1A binding protein)
- JMJD6 (jumonji domain containing 6, arginine demethylase and lysine hydroxylase)
- KLK6 (kallikrein related peptidase 6)
- KPNA2 (karyopherin subunit alpha 2)
- KRT15 (keratin 15)
- KRT23 (keratin 23)
- LTF (lactotransferrin)
- LY6D (lymphocyte antigen 6 family member D)
- MAPKAPK2 (MAPK activated protein kinase 2)
- MARCKS (myristoylated alanine rich protein kinase C substrate)
- MELK (maternal embryonic leucine zipper kinase)
- NOP56 (NOP56 ribonucleoprotein)
- NSFL1C (NSFL1 cofactor)
- NUP62 (nucleoporin 62)
- OXA1L (OXA1L mitochondrial inner membrane insertase)
- PAX8 (paired box 8)
- PCLAF (PCNA clamp associated factor)
- PCNA (proliferating cell nuclear antigen)
- PFKP (phosphofructokinase, platelet)
- PLCB4 (phospholipase C beta 4)
- PLIN2 (perilipin 2)
- PLK1 (polo like kinase 1)
- PROM1 (prominin 1)
- PSMG1 (proteasome assembly chaperone 1)
- PTGER2 (prostaglandin E receptor 2)
- PUF60 (poly(U) binding splicing factor 60)
- RAE1 (ribonucleic acid export 1)
- RET (ret proto-oncogene)
- RNPS1 (RNA binding protein with serine rich domain 1)
- RPL37A (ribosomal protein L37a)
- S100P (S100 calcium binding protein P)
- SCAND1 (SCAN domain containing 1)
- SCGB2A2 (secretoglobin family 2A member 2)
- SHB (SH2 domain containing adaptor protein B)
- SLC2A1 (solute carrier family 2 member 1)
- SNRPB (small nuclear ribonucleoprotein polypeptides B and B1)
- SNRPB2 (small nuclear ribonucleoprotein polypeptide B2)
- SYNCRIP (synaptotagmin binding cytoplasmic RNA interacting protein)
- TCF7L1 (transcription factor 7 like 1)
- TCN1 (transcobalamin 1)
- TIMM9 (translocase of inner mitochondrial membrane 9)
- TSPYL5 (TSPY like 5)
- TUBA4A (tubulin alpha 4a)
- TXLNA (taxilin alpha)
- TYMS (thymidylate synthetase)
- UBE2C (ubiquitin conjugating enzyme E2 C)
- UBE2I (ubiquitin conjugating enzyme E2 I)
- USP22 (ubiquitin specific peptidase 22)
- VGLL4 (vestigial like family member 4)
